Organism: Homo sapiens
Source: Harmonizome dataset LINCS L1000 CMAP Signatures of Differentially Expressed Genes for Small Molecules
Set type: small molecule perturbation
Association: gene-small molecule associations by differential expression of gene following small molecule perturbation
Measurement: gene expression by L1000 assay

Increased expression (29):
1060P11.3, TOB1, PDIA6, IDI1, GCH1, EDEM1, HMGCS1, TXNIP, ASNS, ATP2A2, IGHM, SLC33A1, DDIT4, MSMO1, LPIN1, BAG3, NSDHL, CDKN1A, LIPG, WIPI1, IGKV4-1, CST3, XBP1, CLU, GLRX,
HMGCR, AGR2, CYP51A1, MANF

Decreased expression (10):
- SCGB1A1 (secretoglobin family 1A member 1)
- TUBB2A (tubulin beta 2A class IIa)
- TOX3 (TOX high mobility group box family member 3)
- GJA1 (gap junction protein alpha 1)
- TNFSF10 (TNF superfamily member 10)
- CLEC2B (C-type lectin domain family 2 member B)
- AKR1C2 (aldo-keto reductase family 1 member C2)
- CYP4B1 (cytochrome P450 family 4 subfamily B member 1)
- GPNMB (glycoprotein nmb)
- PPP2R3C (protein phosphatase 2 regulatory subunit B''gamma)

Set: BRD-K79131428_-666_HT29_6.0_h_10.0_um
